# CRCGN016_MCF10A.TP53.M_24H:N06

Organism: Homo sapiens
Source: Harmonizome dataset Carcinogenome Chemical Perturbation Carcinogenicity Signatures
Set type: small molecule perturbation
Association: gene-small molecule perturbation associations by differential expression of gene following small molecule perturbation
Measurement: gene expression by L1000 assay

glycidol 11.26 um perturbation at 24 h in MCF10A.TP53.M (Carcinogenome)

Increased expression (98):
- PEX11A (peroxisomal biogenesis factor 11 alpha)
- TRIB1 (tribbles pseudokinase 1)
- NFATC4 (nuclear factor of activated T cells 4)
- COMP (cartilage oligomeric matrix protein)
- CASP2 (caspase 2)
- PLSCR1 (phospholipid scramblase 1)
- ABCF1 (ATP binding cassette subfamily F member 1)
- IGHMBP2 (immunoglobulin mu DNA binding protein 2)
- COL11A1 (collagen type XI alpha 1 chain)
- TXNL4B (thioredoxin like 4B)
- BNC2 (basonuclin zinc finger protein 2)
- HHEX (hematopoietically expressed homeobox)
- ANAPC10 (anaphase promoting complex subunit 10)
- TIMM8A (translocase of inner mitochondrial membrane 8A)
- HSD17B11 (hydroxysteroid 17-beta dehydrogenase 11)
- ACAA1 (acetyl-CoA acyltransferase 1)
- PDGFRL (platelet derived growth factor receptor like)
- TRAPPC11 (trafficking protein particle complex subunit 11)
- PPIP5K2 (diphosphoinositol pentakisphosphate kinase 2)
- PSMD10 (proteasome 26S subunit, non-ATPase 10)
- RNF111 (ring finger protein 111)
- NEIL3 (nei like DNA glycosylase 3)
- PLS3 (plastin 3)
- DDX60 (DExD/H-box helicase 60)
- ERCC6L (ERCC excision repair 6 like DNA helicase)
- ATAD2B (ATPase family AAA domain containing 2B)
- HMG20A (high mobility group 20A)
- TTC27 (tetratricopeptide repeat domain 27)
- PDZD8 (PDZ domain containing 8)
- PCTP (phosphatidylcholine transfer protein)
- EMC2 (ER membrane protein complex subunit 2)
- NUP54 (nucleoporin 54)
- BCCIP (BRCA2 and CDKN1A interacting protein)
- TMA16 (translation machinery associated 16 homolog)
- INCENP (inner centromere protein)
- TAF5 (TATA-box binding protein associated factor 5)
- TPO (thyroid peroxidase)
- MAD2L1 (mitotic arrest deficient 2 like 1)
- PDLIM1 (PDZ and LIM domain 1)
- SEC24B (SEC24 homolog B, COPII component)
- GLT8D2 (glycosyltransferase 8 domain containing 2)
- ENOPH1 (enolase-phosphatase 1)
- EXOC1 (exocyst complex component 1)
- IFT56 (intraflagellar transport 56)
- SBNO1 (strawberry notch homolog 1)
- KLK13 (kallikrein related peptidase 13)
- CYP39A1 (cytochrome P450 family 39 subfamily A member 1)
- PBX1 (PBX homeobox 1)
- CENPC (centromere protein C)
- CILP (cartilage intermediate layer protein)
- WDR11 (WD repeat domain 11)
- GALR3 (galanin receptor 3)
- KATNA1 (katanin catalytic subunit A1)
- ADM2 (adrenomedullin 2)
- MELK (maternal embryonic leucine zipper kinase)
- SGMS1 (sphingomyelin synthase 1)
- NTSR1 (neurotensin receptor 1)
- FSTL1 (follistatin like 1)
- DHX57 (DExH-box helicase 57)
- CDK20 (cyclin dependent kinase 20)
- RNF38 (ring finger protein 38)
- RDH14 (retinol dehydrogenase 14)
- UBXN8 (UBX domain protein 8)
- GRM2 (glutamate metabotropic receptor 2)
- CFAP69 (cilia and flagella associated protein 69)
- REV1 (REV1 DNA directed polymerase)
- ACADSB (acyl-CoA dehydrogenase short/branched chain)
- ZNF518A (zinc finger protein 518A)
- ACSM3 (acyl-CoA synthetase medium chain family member 3)
- OR51E2 (olfactory receptor family 51 subfamily E member 2)
- SMNDC1 (survival motor neuron domain containing 1)
- CTNNAL1 (catenin alpha like 1)
- POLR3B (RNA polymerase III subunit B)
- GMEB1 (glucocorticoid modulatory element binding protein 1)
- BTN1A1 (butyrophilin subfamily 1 member A1)
- CENPE (centromere protein E)
- ABCD3 (ATP binding cassette subfamily D member 3)
- CRYZ (crystallin zeta)
- PROS1 (protein S)
- PM20D1 (peptidase M20 domain containing 1)
- ZDHHC13 (zDHHC palmitoyltransferase 13)
- CDC23 (cell division cycle 23)
- NUP155 (nucleoporin 155)
- CHSY1 (chondroitin sulfate synthase 1)
- COPS4 (COP9 signalosome subunit 4)
- PRRX2 (paired related homeobox 2)
- CBR4 (carbonyl reductase 4)
- HMGB2 (high mobility group box 2)
- DNAAF8 (dynein axonemal assembly factor 8)
- FAM3C (FAM3 metabolism regulating signaling molecule C)
- NME6 (NME/NM23 nucleoside diphosphate kinase 6)
- ELF2 (E74 like ETS transcription factor 2)
- INHBC (inhibin subunit beta C)
- TMEM131 (transmembrane protein 131)
- OBP2B (odorant binding protein 2B)
- AFG2B (AAA ATPase AFG2B)
- ETFDH (electron transfer flavoprotein dehydrogenase)
- RWDD3 (RWD domain containing 3)

Decreased expression (134):
- TUBA4A (tubulin alpha 4a)
- KRT14 (keratin 14)
- COTL1 (coactosin like F-actin binding protein 1)
- ETFB (electron transfer flavoprotein subunit beta)
- HSPA8 (heat shock protein family A (Hsp70) member 8)
- TKT (transketolase)
- GOLT1B (golgi transport 1B)
- DDIT4 (DNA damage inducible transcript 4)
- AKT1 (AKT serine/threonine kinase 1)
- OXA1L (OXA1L mitochondrial inner membrane insertase)
- ARFIP2 (ARF interacting protein 2)
- GNAS (GNAS complex locus)
- ILK (integrin linked kinase)
- TRAPPC3 (trafficking protein particle complex subunit 3)
- WASF3 (WASP family member 3)
- FPGS (folylpolyglutamate synthase)
- HSPB1 (heat shock protein family B (small) member 1)
- PLK1 (polo like kinase 1)
- UFM1 (ubiquitin fold modifier 1)
- ABCF3 (ATP binding cassette subfamily F member 3)
- RBM42 (RNA binding motif protein 42)
- POLR2I (RNA polymerase II subunit I)
- GFUS (GDP-L-fucose synthase)
- ATOX1 (antioxidant 1 copper chaperone)
- GNAI2 (G protein subunit alpha i2)
- TWF2 (twinfilin actin binding protein 2)
- DOHH (deoxyhypusine hydroxylase)
- PUF60 (poly(U) binding splicing factor 60)
- TIMP1 (TIMP metallopeptidase inhibitor 1)
- MVP (major vault protein)
- BID (BH3 interacting domain death agonist)
- PAFAH1B3 (platelet activating factor acetylhydrolase 1b catalytic subunit 3)
- PNKP (polynucleotide kinase 3'-phosphatase)
- TMED9 (transmembrane p24 trafficking protein 9)
- NFKBIA (NFKB inhibitor alpha)
- PLOD3 (procollagen-lysine,2-oxoglutarate 5-dioxygenase 3)
- STUB1 (STIP1 homology and U-box containing protein 1)
- SFXN3 (sideroflexin 3)
- PTK2 (protein tyrosine kinase 2)
- ROBO3 (roundabout guidance receptor 3)
- YIF1A (Yip1 interacting factor homolog A, membrane trafficking protein)
- HMG20B (high mobility group 20B)
- CLASRP (CLK4 associating serine/arginine rich protein)
- G3BP1 (G3BP stress granule assembly factor 1)
- PITPNM1 (phosphatidylinositol transfer protein membrane associated 1)
- NSMF (NMDA receptor synaptonuclear signaling and neuronal migration factor)
- SIGIRR (single Ig and TIR domain containing)
- COG4 (component of oligomeric golgi complex 4)
- AXIN1 (axin 1)
- NAP1L4 (nucleosome assembly protein 1 like 4)
- MTA1 (metastasis associated 1)
- DGAT1 (diacylglycerol O-acyltransferase 1)
- CDK2AP2 (cyclin dependent kinase 2 associated protein 2)
- NPDC1 (neural proliferation, differentiation and control 1)
- NDUFB11 (NADH:ubiquinone oxidoreductase subunit B11)
- TRADD (TNFRSF1A associated via death domain)
- TUBA1B (tubulin alpha 1b)
- SEC61A1 (SEC61 translocon subunit alpha 1)
- SYMPK (symplekin scaffold protein)
- HSPD1 (heat shock protein family D (Hsp60) member 1)
- MAP7D1 (MAP7 domain containing 1)
- PSMC4 (proteasome 26S subunit, ATPase 4)
- COX5A (cytochrome c oxidase subunit 5A)
- F8A2 (coagulation factor VIII associated 2)
- YIPF2 (Yip1 domain family member 2)
- USF2 (upstream transcription factor 2, c-fos interacting)
- ARL6IP4 (ARF like GTPase 6 interacting protein 4)
- HGS (hepatocyte growth factor-regulated tyrosine kinase substrate)
- NAA10 (N-alpha-acetyltransferase 10, NatA catalytic subunit)
- TOMM40 (translocase of outer mitochondrial membrane 40)
- NT5DC2 (5'-nucleotidase domain containing 2)
- TNIP1 (TNFAIP3 interacting protein 1)
- MRPL12 (mitochondrial ribosomal protein L12)
- ATP5F1D (ATP synthase F1 subunit delta)
- SMARCD2 (SWI/SNF related BAF chromatin remodeling complex subunit D2)
- RABAC1 (Rab acceptor 1)
- AMDHD2 (amidohydrolase domain containing 2)
- SMARCB1 (SWI/SNF related BAF chromatin remodeling complex subunit B1)
- ICAM3 (intercellular adhesion molecule 3)
- PTDSS2 (phosphatidylserine synthase 2)
- MGAT4B (alpha-1,3-mannosyl-glycoprotein 4-beta-N-acetylglucosaminyltransferase B)
- SAC3D1 (SAC3 domain containing 1)
- MZT2B (mitotic spindle organizing protein 2B)
- EEF2 (eukaryotic translation elongation factor 2)
- LRRN3 (leucine rich repeat neuronal 3)
- ACTG1 (actin gamma 1)
- PRKCD (protein kinase C delta)
- TLE5 (TLE family member 5, transcriptional modulator)
- KRT17 (keratin 17)
- SLC7A5 (solute carrier family 7 member 5)
- S100B (S100 calcium binding protein B)
- PACS2 (phosphofurin acidic cluster sorting protein 2)
- VAT1 (vesicle amine transport 1)
- LOC102724594 (U2 small nuclear RNA auxiliary factor 1 like 5)
- ECH1 (enoyl-CoA hydratase 1)
- ATP6V0B (ATPase H+ transporting V0 subunit b)
- LAMB3 (laminin subunit beta 3)
- TBCB (tubulin folding cofactor B)
- DNAJC1 (DnaJ heat shock protein family (Hsp40) member C1)
- CHPF2 (chondroitin polymerizing factor 2)
- PIEZO1 (piezo type mechanosensitive ion channel component 1 (Er blood group))
- B4GALT2 (beta-1,4-galactosyltransferase 2)
- LZTS3 (leucine zipper tumor suppressor family member 3)
- IRF3 (interferon regulatory factor 3)
- DDB2 (damage specific DNA binding protein 2)
- MRPL37 (mitochondrial ribosomal protein L37)
- ZIC1 (Zic family zinc finger 1)
- TRAF4 (TNF receptor associated factor 4)
- DNAJB2 (DnaJ heat shock protein family (Hsp40) member B2)
- TUBA1C (tubulin alpha 1c)
- SLC25A10 (solute carrier family 25 member 10)
- POTEF (POTE ankyrin domain family member F)
- ERCC1 (ERCC excision repair 1, endonuclease non-catalytic subunit)
- POLD4 (DNA polymerase delta 4, accessory subunit)
- SEPTIN9 (septin 9)
- ATP5F1B (ATP synthase F1 subunit beta)
- VEGFB (vascular endothelial growth factor B)
- ZNF219 (zinc finger protein 219)
- APRT (adenine phosphoribosyltransferase)
- MRPS2 (mitochondrial ribosomal protein S2)
- CD70 (CD70 molecule)
- PABPC1 (poly(A) binding protein cytoplasmic 1)
- GMPPA (GDP-mannose pyrophosphorylase A)
- DLST (dihydrolipoamide S-succinyltransferase)
- PFN1 (profilin 1)
- COX6B1 (cytochrome c oxidase subunit 6B1)
- INPPL1 (inositol polyphosphate phosphatase like 1)
- TMEM259 (transmembrane protein 259)
- RPL8 (ribosomal protein L8)
- MYBBP1A (MYB binding protein 1a)
- ARPC1B (actin related protein 2/3 complex subunit 1B)
- COX4I1 (cytochrome c oxidase subunit 4I1)
- COX8A (cytochrome c oxidase subunit 8A)
- CAP1 (cyclase associated actin cytoskeleton regulatory protein 1)
